# LJP008 HEPG2 24H-olaparib-10

Organism: Homo sapiens
Source: Enrichr library LINCS L1000 Chem Pert
Set type: genes differentially expressed after treatment with a drug or compound
Resource: https://clue.io/

Up-regulated or higher (40):
RPS11, RHOB, CLU, MYO6, MICALL1, CLPX, CD24, CCN1, CD69, HOPX, MSX1, ECI2, IL6R, PCCB, HTATIP2, CSRP2, TSPAN13, PDE4D, TJP2, FDXR, P4HA2, S100P, STOM, SERPINE1, CCND2,
TOX3, CXCL13, IGHM, VDAC1, DSG3, MTCL1, MAP7, ARL6IP5, CDKN1A, LAMP5, TCIM, CTSC, TPD52L1, F2RL1, CRELD2

Down-regulated or lower (63):
- ACSL1 (acyl-CoA synthetase long chain family member 1)
- ADAM9 (ADAM metallopeptidase domain 9)
- ADD3 (adducin 3)
- ANPEP (alanyl aminopeptidase, membrane)
- ARL4C (ARF like GTPase 4C)
- AZGP1 (alpha-2-glycoprotein 1, zinc-binding)
- BCL2A1 (BCL2 related protein A1)
- BPIFA1 (BPI fold containing family A member 1)
- CA2 (carbonic anhydrase 2)
- CDC42BPA (CDC42 binding protein kinase alpha)
- CDC42EP3 (CDC42 effector protein 3)
- CFB (complement factor B)
- CFI (complement factor I)
- CHI3L1 (chitinase 3 like 1)
- CHN2 (chimerin 2)
- CLDN10 (claudin 10)
- COL15A1 (collagen type XV alpha 1 chain)
- COL1A2 (collagen type I alpha 2 chain)
- COL3A1 (collagen type III alpha 1 chain)
- CPE (carboxypeptidase E)
- CX3CR1 (C-X3-C motif chemokine receptor 1)
- CYP1B1 (cytochrome P450 family 1 subfamily B member 1)
- DESI2 (desumoylating isopeptidase 2)
- DPYD (dihydropyrimidine dehydrogenase)
- EFR3A (EFR3 homolog A)
- EREG (epiregulin)
- ESR1 (estrogen receptor 1)
- HBB (hemoglobin subunit beta)
- HMGB2 (high mobility group box 2)
- HOXA5 (homeobox A5)
- IFITM1 (interferon induced transmembrane protein 1)
- IGF1 (insulin like growth factor 1)
- IPO13 (importin 13)
- KCTD12 (potassium channel tetramerization domain containing 12)
- KRAS (KRas proto-oncogene, GTPase)
- MAP4K4 (mitogen-activated protein kinase kinase kinase kinase 4)
- MARCHF6 (membrane associated ring-CH-type finger 6)
- MBNL2 (muscleblind like splicing regulator 2)
- MEIS1 (Meis homeobox 1)
- MEIS2 (Meis homeobox 2)
- MMP2 (matrix metallopeptidase 2)
- MSMB (microseminoprotein beta)
- MSMO1 (methylsterol monooxygenase 1)
- MUC16 (mucin 16, cell surface associated)
- PDGFC (platelet derived growth factor C)
- PLEKHJ1 (pleckstrin homology domain containing J1)
- POSTN (periostin)
- PRKCI (protein kinase C iota)
- RTN1 (reticulon 1)
- S100A8 (S100 calcium binding protein A8)
- SEMA3C (semaphorin 3C)
- SERPINA1 (serpin family A member 1)
- SERPINE2 (serpin family E member 2)
- SERPINF1 (serpin family F member 1)
- SOX11 (SRY-box transcription factor 11)
- TENT4A (terminal nucleotidyltransferase 4A)
- TM9SF3 (transmembrane 9 superfamily member 3)
- TMT1A (thiol methyltransferase 1A)
- TNS3 (tensin 3)
- TRIB2 (tribbles pseudokinase 2)
- WDR7 (WD repeat domain 7)
- WFDC2 (WAP four-disulfide core domain 2)
- WWP1 (WW domain containing E3 ubiquitin protein ligase 1)
